# etanercept DB00005 human GSE41663 sample 2602

Organism: Homo sapiens
Source: Enrichr library Drug Perturbations from GEO
Set type: genes differentially expressed after treatment with a drug or compound
Resource: http://www.ncbi.nlm.nih.gov/geo/

Up-regulated or higher (275):
ACADVL, ACTB, ACTG1, ACVR2A, ADA2, ADAR, ADH1B, ADIPOQ, ADIRF, AEBP1, AGTR1, AMY2B, ANXA2, ANXA9, AP3S1, APCDD1, APOD, ARMCX1, ARMCX6, ARSF, ATP1B1, ATP5F1E, ATP5MK, ATP6V1C2, BASP1,
BPIFC, BTN3A2, C1orf54, C3, C5orf46, CARD18, CCDC80, CCL13, CCL18, CCL8, CD163, CD1A, CD1C, CD207, CD63, CD74, CD81, CD99, CDH3, CDK2AP1, CDKN1B, CFD, CHCHD2, CHRDL1, CILP,
CIRBP, CLU, CNRIP1, COL1A1, COL1A2, COL3A1, COL5A1, COL5A2, COL6A3, CSTA, CTHRC1, CTSH, CTSK, CXCL12, CYAT1, CYP4Z2P, DAPL1, DBI, DCD, DCN, DDX5, DDX60, DHCR24, EEF1A1, EEF1A1P9,
EEF1G, EEF2, EFEMP1, EPHB6, FABP4, FAM174C, FAXDC2, FBLN2, FCER1A, FCGBP, FGL2, FKBP9, FTH1, FTH1P5, FTL, GJA1, GLRX, GNG11, GOLGA8A, GOLGA8H, GPAM, GSTM1, GSTM2, H1-0, H19,
H2AC6, HBA1, HBB, HEXB, HLA-A, HLA-B, HLA-C, HLA-DMA, HLA-DMB, HLA-DPA1, HLA-DQB2, HLA-DRA, HLA-DRB1, HLA-DRB5, HLA-G, HMGN3, HNRNPA1P10, HNRNPH1, HOXC6, HSPA1A, HSPB1, HSPB6, HTRA1, IGFBP7, IRF2BPL,
ITM2B, KDM5D, KHDC4, KRT10, KRT23, KRT71, KRT77, KRTDAP, LAPTM4A, LCE1B, LCE3D, LENG8, LHFPL6, LOC100288438, LPL, LRRN4CL, LTA4H, LTF, LUM, LYZ, MAN2B1, MFAP4, MFAP5, MGLL, MGP,
MMP1, MMP9, MPEG1, MRC2, MS4A6A, MT-CO1, MT-CO2, MT-ND2, MT-ND6, MTCH1, MX1, MXRA5, NACA, NACA4P, NBPF14, NBPF15, NBPF9, NDN, NME7, NPC2, NPIPB5, OLFML3, OPHN1, OTUD1, PAQR7,
PFDN5, PFN1, PI3, PILRB, PKD1P1, PLIN1, PPIA, PRRX1, PSORS1C2, PTPRO, QARS, RGL1, RPL10A, RPL13A, RPL14, RPL17, RPL19, RPL21, RPL22, RPL23A, RPL24, RPL27A, RPL3, RPL30, RPL31,
RPL32, RPL34, RPL36, RPL36A, RPL36AL, RPL37, RPL37A, RPL38, RPL39, RPL4, RPL41, RPL7A, RPL9, RPLP0, RPS11, RPS12, RPS13, RPS15, RPS18, RPS19, RPS20, RPS23, RPS25, RPS29, RPS3A,
RPS4X, RPS4Y1, RPS6, RPS7, RPS8, RPSA, RSRP1, RTN1, S100A7, S100A8, SCARA5, SCD, SCGB2A2, SDCBP, SEC11A, SELENOP, SERPINF1, SERPING1, SH3BGRL, SLAMF8, SNHG8, SOSTDC1, SPARC, SPARCL1, SPINK5,
SPRR2B, SPRR2G, STARD7, SUMF2, TBCK, TGFBI, TIMP2, TMA7, TMBIM4, TMEM45A, TMSB10, TMSB4X, TOMM7, TPRG1, TPT1, TRIM22, TSPAN8, TXNIP, UBB, UBC, UQCRH, WASH3P, WFDC21P, WFDC5, ZC3H12A

Down-regulated or lower (324):
ABLIM1, ABTB3, ADNP, AEN, AFAP1L2, AKR1B10, ALDH1A3, AMD1, AMMECR1, ANXA1, APELA, AQP9, ARCN1, ARRDC3, ATIC, ATP11B, ATP13A3, BAG5, BAZ1A, BCL11B, BCL2A1, BIRC5, BNC1, BRI3BP, BTBD10,
BTG3, BZW1, C19orf33, C1orf198, C2orf69, C6orf62, CA2, CALM1, CASC3, CCL20, CCL22, CCL3, CCT2, CCT6A, CDC25B, CDC42EP4, CDCA4, CEBPG, CEP55, CHSY1, CKMT1A, CLIP1, CLPX, CMTR2, CORO1C,
COX8A, CRIP1, CRISPLD2, CRK, CSRNP1, CXCL1, CXCL10, CXCL8, CYSRT1, DCUN1D3, DDX21, DEFB1, DHX15, DICER1, DIO2, DNAJB1, DNAJB6, DNTTIP2, DPY30, DSC1, DSC2, DSG1, DSG3, DUSP6, DYNLT3,
EAF1, EBP, EIF1AX, EIF2S1, EIF4A3, EIF4H, ELOVL4, EME2, EMP2, ENAH, EPPK1, EPR1, ERO1A, ERRFI1, EXOSC9, EZH2, FEM1A, FERMT1, FGFBP1, FHDC1, FKBP5, FOSB, FUT1, GAPDH, GGH,
GLO1, GPAT3, GPR15LG, GSKIP, GSTP1, GTF3C6, GUCD1, HIF1A, IAH1, IER2, IER3, IGFL1, IL18, IL19, IL1B, IL36RN, IVL, JMY, KCTD10, KCTD9, KIF11, KIF18B, KLHL21, KLK10, KLK7,
KLK8, KMT5A, KRT16, KRT17, KRT2, KRT33B, KRT5, KRT6A, KRT6B, KRT6C, KRTAP1-1, KRTAP1-5, KRTAP11-1, KRTAP2-4, KRTAP3-2, KRTAP3-3, KRTAP4-1, KRTAP4-9, KTN1, LCLAT1, LGALS7B, LGALSL, LINC00621, LINC02603, LOC100133130,
LOC100288985, LOC100505497, LOC100505584, LOC100505880, LOC100506828, LOC100509764, LPCAT1, LRRC47, LY6D, LYPD3, MAK16, MALL, MAPK1IP1L, MAPK6, MARVELD2, MIR21, MIR23AHG, MPZL2, MRPL22, MRPL58, MT1E, MT1F, MT1HL1, MT1X, MT2A,
MTCH2, MXD1, MYADM, MYL12A, NAA50, NAMPT, NDUFS3, NMU, NOD2, NOP10, NPTN-IT1, NT5C3A, NUAK2, NUDT15, NUDT19, NUS1, NUSAP1, OAZ1, OVOS2P, OXSR1, PAFAH1B1, PARL, PDLIM1, PIGA, PIM1,
PIM3, PIP4K2C, PITPNB, PLA2G2A, PLA2G4D, PPIF, PPP1R13L, PPP1R14C, PPP1R15B, PPP2R3A, PPP2R5C, PPP3CB, PPTC7, PRDX6, PRELID3B, PRMT3, PRPF38B, PRPS2, PRSS2, PRSS3, PRSS3P2, PTGFRN, PTP4A1, PTTG1, PUS7,
RAB22A, RAN, RANBP6, RASGRP1, RBBP5, RND3, RNF11, RNF139, RPF2, RPTN, RRM2, S100A2, S100P, SACK1B, SACK1H, SDC1, SDC4, SELE, SELENOK, SERBP1, SERPINA12, SERPINA3, SERPINB1, SERPINB7, SET,
SH3BGRL3, SHQ1, SLC16A1, SLC19A2, SLC20A1, SLC25A25-AS1, SLC25A26, SLC25A32, SLC25A46, SLC2A1, SLC35F2, SLC6A14, SLIRP, SLTM, SLURP1, SMAP1, SNX9, SOD2, SON, SPIN4, SPPL2A, SPRR1A, SPRR4, SPTSSA, SRP19,
STEAP4, SYNGR2, TBC1D14, TCHH, TENT4B, TGM3, THBD, TMBIM6, TMEM135, TMTC3, TNFRSF21, TOMM20, TOMM22, TOP1, TP53INP2, TPM4, TPPP3, TRPS1, TUBA4A, TUBB2A, TUBB3, TUBB4B, TXLNA, TXN, TYRP1,
UBAP1, UBLCP1, UBQLN1, UCK2, UGCG, UHMK1, UPP1, UTP4, VCF1, VMP1, VPS26A, VPS4A, WASHC4, WDR43, WNT5A, WSB2, YWHAZ, ZMPSTE24, ZNF185, ZNF662, ZNF675, ZNF750, ZNF770, ZWINT

Study: GSE41663
